Set: BRD-K88573743_A443654_HS578T_3_h_3.33_um
Species: Homo sapiens
Database: Harmonizome dataset LINCS L1000 CMAP Signatures of Differentially Expressed Genes for Small Molecules
Set type: small molecule perturbation
Association: gene-small molecule associations by differential expression of gene following small molecule perturbation
Measurement: gene expression by L1000 assay

Increased expression (60):
EIF5A 1060P11.3 TIMP3 CERS6 GPX1 APOC1 GPX3 COMP SORD ALOX5 CFH NR2F2 NUPR1 FKBP14 PILRB PRKAR2B CXCL5 TTC3 PAPSS1 ITGAV SERPINE2 FNBP1 TMEM45A SELENOW TNFSF10
ANKRD10 COL11A1 MMP9 MT1M ACAA1 ATP2B4 SLC4A4 CPVL FLRT2 CAV2 BCHE ALCAM HSD17B4 CYFIP2 IKZF1 CILP LTBP3 C7 PAN2 NBL1 TSPAN13 ARL3 CTSH PRG2 CHMP4A
SPAG4 MYO6 PTGES MXRA5 TRPM4 TUBB6 SULT1C2 GLG1 LPL TP53TG1

Decreased expression (128):
- ADM (adrenomedullin)
- AQP3 (aquaporin 3 (Gill blood group))
- ARID5B (AT-rich interaction domain 5B)
- ARL4C (ARF like GTPase 4C)
- ATF1 (activating transcription factor 1)
- ATF3 (activating transcription factor 3)
- AURKA (aurora kinase A)
- BACH1 (BTB domain and CNC homolog 1)
- BAMBI (BMP and activin membrane bound inhibitor)
- BCL10 (BCL10 immune signaling adaptor)
- BTG1 (BTG anti-proliferation factor 1)
- BTG3 (BTG anti-proliferation factor 3)
- CA1 (carbonic anhydrase 1)
- CBR3 (carbonyl reductase 3)
- CCNE2 (cyclin E2)
- CDC25A (cell division cycle 25A)
- CDCA4 (cell division cycle associated 4)
- CDKN1A (cyclin dependent kinase inhibitor 1A)
- CDKN1C (cyclin dependent kinase inhibitor 1C)
- CEBPB (CCAAT enhancer binding protein beta)
- CHIC2 (cysteine rich hydrophobic domain 2)
- CHORDC1 (cysteine and histidine rich domain containing 1)
- CXCL14 (C-X-C motif chemokine ligand 14)
- DDIT3 (DNA damage inducible transcript 3)
- DDIT4 (DNA damage inducible transcript 4)
- DKK1 (dickkopf Wnt signaling pathway inhibitor 1)
- DNAJB1 (DnaJ heat shock protein family (Hsp40) member B1)
- DNAJB9 (DnaJ heat shock protein family (Hsp40) member B9)
- DUSP1 (dual specificity phosphatase 1)
- DUSP5 (dual specificity phosphatase 5)
- DUSP6 (dual specificity phosphatase 6)
- EDN1 (endothelin 1)
- EIF4A1 (eukaryotic translation initiation factor 4A1)
- EIF5 (eukaryotic translation initiation factor 5)
- EMX2 (empty spiracles homeobox 2)
- ETS2 (ETS proto-oncogene 2, transcription factor)
- FBXL14 (F-box and leucine rich repeat protein 14)
- FOSL1 (FOS like 1, AP-1 transcription factor subunit)
- FOXG1 (forkhead box G1)
- GADD45A (growth arrest and DNA damage inducible alpha)
- GADD45B (growth arrest and DNA damage inducible beta)
- GDF15 (growth differentiation factor 15)
- GEM (GTP binding protein overexpressed in skeletal muscle)
- GNAS (GNAS complex locus)
- HBEGF (heparin binding EGF like growth factor)
- HERPUD1 (homocysteine inducible ER protein with ubiquitin like domain 1)
- HES1 (hes family bHLH transcription factor 1)
- HEY1 (hes related family bHLH transcription factor with YRPW motif 1)
- HMOX1 (heme oxygenase 1)
- HOXA10 (homeobox A10)
- HSPA1A (heat shock protein family A (Hsp70) member 1A)
- HSPA2 (heat shock protein family A (Hsp70) member 2)
- HSPA6 (heat shock protein family A (Hsp70) member 6)
- HSPH1 (heat shock protein family H (Hsp110) member 1)
- IER2 (immediate early response 2)
- IER3 (immediate early response 3)
- IER5 (immediate early response 5)
- INAVA (innate immunity activator)
- INSIG1 (insulin induced gene 1)
- IVNS1ABP (influenza virus NS1A binding protein)
- JUN (Jun proto-oncogene, AP-1 transcription factor subunit)
- JUNB (JunB proto-oncogene, AP-1 transcription factor subunit)
- JUND (JunD proto-oncogene, AP-1 transcription factor subunit)
- KDM3A (lysine demethylase 3A)
- KLF10 (KLF transcription factor 10)
- KLF11 (KLF transcription factor 11)
- KLF4 (KLF transcription factor 4)
- KLF6 (KLF transcription factor 6)
- KLHL9 (kelch like family member 9)
- KRT5 (keratin 5)
- LDLR (low density lipoprotein receptor)
- MAFF (MAF bZIP transcription factor F)
- MAPK6 (mitogen-activated protein kinase 6)
- MAT2A (methionine adenosyltransferase 2A)
- MCL1 (MCL1 apoptosis regulator, BCL2 family member)
- MYBL1 (MYB proto-oncogene like 1)
- MYC (MYC proto-oncogene, bHLH transcription factor)
- NFIL3 (nuclear factor, interleukin 3 regulated)
- NFKBIA (NFKB inhibitor alpha)
- NRN1 (neuritin 1)
- PDGFA (platelet derived growth factor subunit A)
- PELO (pelota mRNA surveillance and ribosome rescue factor)
- PFKFB3 (6-phosphofructo-2-kinase/fructose-2,6-biphosphatase 3)
- PHLDA1 (pleckstrin homology like domain family A member 1)
- PHLDA2 (pleckstrin homology like domain family A member 2)
- PLK2 (polo like kinase 2)
- PMAIP1 (phorbol-12-myristate-13-acetate-induced protein 1)
- PPFIBP2 (PPFIB scaffold protein 2)
- PPP1R15A (protein phosphatase 1 regulatory subunit 15A)
- PTRH2 (peptidyl-tRNA hydrolase 2)
- PTX3 (pentraxin 3)
- RAE1 (ribonucleic acid export 1)
- RAP2B (RAP2B, member of RAS oncogene family)
- RFTN1 (raftlin, lipid raft linker 1)
- RGS4 (regulator of G protein signaling 4)
- RND3 (Rho family GTPase 3)
- RRS1 (regulator of ribosome synthesis 1)
- SCAF8 (SR-related CTD associated factor 8)
- SERTAD2 (SERTA domain containing 2)
- SGK1 (serum/glucocorticoid regulated kinase 1)
- SIK1 (salt inducible kinase 1)
- SLC2A3 (solute carrier family 2 member 3)
- SMAD3 (SMAD family member 3)
- SMAGP (small cell adhesion glycoprotein)
- SPRR1A (small proline rich protein 1A)
- SPRR3 (small proline rich protein 3)
- SPRY2 (sprouty RTK signaling antagonist 2)
- STC1 (stanniocalcin 1)
- TACSTD2 (tumor associated calcium signal transducer 2)
- TBP (TATA-box binding protein)
- TFAP2A (transcription factor AP-2 alpha)
- TFAP2C (transcription factor AP-2 gamma)
- TGIF1 (TGFB induced factor homeobox 1)
- TIPARP (TCDD inducible poly(ADP-ribose) polymerase)
- TLR4 (toll like receptor 4)
- TNFAIP3 (TNF alpha induced protein 3)
- TRD (T cell receptor delta locus)
- TRDV3 (T cell receptor delta variable 3)
- TSC22D2 (TSC22 domain family member 2)
- TUBB3 (tubulin beta 3 class III)
- TUBB4B (tubulin beta 4B class IVb)
- TUFT1 (tuftelin 1)
- WEE1 (WEE1 G2 checkpoint kinase)
- XBP1 (X-box binding protein 1)
- YRDC (yrdC N6-threonylcarbamoyltransferase domain containing)
- ZFAND5 (zinc finger AN1-type containing 5)
- ZFP36 (ZFP36 zinc finger CCCH-type)
- ZFP36L2 (ZFP36 like 2 zinc finger CCCH-type)
